Organism: Homo sapiens
Source: Harmonizome dataset NIBR DRUG-seq U2OS MoA Box Gene Expression Profiles
Set type: drug perturbation
Association: gene-drug perturbation associations by differential expression of gene following drug perturbation
Measurement: gene expression by RNA-seq

Increased expression (94):
- RPS21 (ribosomal protein S21)
- TMSB10 (thymosin beta 10)
- RPS29 (ribosomal protein S29)
- RPLP2 (ribosomal protein lateral stalk subunit P2)
- UBB (ubiquitin B)
- RPL38 (ribosomal protein L38)
- COX6B1 (cytochrome c oxidase subunit 6B1)
- RPL34 (ribosomal protein L34)
- MYL2 (myosin light chain 2)
- RPL37A (ribosomal protein L37a)
- TIMM8B (translocase of inner mitochondrial membrane 8 homolog B)
- NDUFAF8 (NADH:ubiquinone oxidoreductase complex assembly factor 8)
- NDUFA9 (NADH:ubiquinone oxidoreductase subunit A9)
- RPL35 (ribosomal protein L35)
- FAU (FAU ubiquitin like and ribosomal protein S30 fusion)
- C19orf33 (chromosome 19 open reading frame 33)
- UQCR10 (ubiquinol-cytochrome c reductase, complex III subunit X)
- CISD3 (CDGSH iron sulfur domain 3)
- RPS15 (ribosomal protein S15)
- TIMM13 (translocase of inner mitochondrial membrane 13)
- RPL37 (ribosomal protein L37)
- UBA52 (ubiquitin A-52 residue ribosomal protein fusion product 1)
- RPL8 (ribosomal protein L8)
- ATP5F1E (ATP synthase F1 subunit epsilon)
- FIS1 (fission, mitochondrial 1)
- PSMC3 (proteasome 26S subunit, ATPase 3)
- RPL35A (ribosomal protein L35a)
- RPS27 (ribosomal protein S27)
- RPS18 (ribosomal protein S18)
- POLR2L (RNA polymerase II, I and III subunit L)
- NDUFB9 (NADH:ubiquinone oxidoreductase subunit B9)
- UQCC3 (ubiquinol-cytochrome c reductase complex assembly factor 3)
- UQCR11 (ubiquinol-cytochrome c reductase, complex III subunit XI)
- TPM2 (tropomyosin 2)
- ROMO1 (reactive oxygen species modulator 1)
- RUVBL2 (RuvB like AAA ATPase 2)
- MRPL14 (mitochondrial ribosomal protein L14)
- LAMTOR4 (late endosomal/lysosomal adaptor, MAPK and MTOR activator 4)
- RPL19 (ribosomal protein L19)
- RPS3 (ribosomal protein S3)
- RPL41 (ribosomal protein L41)
- NDUFA11 (NADH:ubiquinone oxidoreductase subunit A11)
- RPL36 (ribosomal protein L36)
- RPS19 (ribosomal protein S19)
- SNRPD2 (small nuclear ribonucleoprotein D2 polypeptide)
- LGALS1 (galectin 1)
- ATOX1 (antioxidant 1 copper chaperone)
- RPS5 (ribosomal protein S5)
- ANXA1 (annexin A1)
- RPL18A (ribosomal protein L18a)
- PRDX5 (peroxiredoxin 5)
- RPS15A (ribosomal protein S15a)
- TMEM9 (transmembrane protein 9)
- MT1E (metallothionein 1E)
- TIMM17B (translocase of inner mitochondrial membrane 17B)
- RPL28 (ribosomal protein L28)
- NDUFA2 (NADH:ubiquinone oxidoreductase subunit A2)
- NDUFB7 (NADH:ubiquinone oxidoreductase subunit B7)
- RPL39 (ribosomal protein L39)
- NF2 (NF2, moesin-ezrin-radixin like (MERLIN) tumor suppressor)
- GAPDH (glyceraldehyde-3-phosphate dehydrogenase)
- TMEM258 (transmembrane protein 258)
- RPL13A (ribosomal protein L13a)
- TMEM109 (transmembrane protein 109)
- COX6A1 (cytochrome c oxidase subunit 6A1)
- ZNHIT1 (zinc finger HIT-type containing 1)
- DDX56 (DEAD-box helicase 56)
- RPL18 (ribosomal protein L18)
- MTLN (mitoregulin)
- NAA10 (N-alpha-acetyltransferase 10, NatA catalytic subunit)
- MZT2B (mitotic spindle organizing protein 2B)
- MRPL51 (mitochondrial ribosomal protein L51)
- MRPL52 (mitochondrial ribosomal protein L52)
- UBL5 (ubiquitin like 5)
- POLR2F (RNA polymerase II, I and III subunit F)
- TIMP1 (TIMP metallopeptidase inhibitor 1)
- XAGE1A (X antigen family member 1A)
- HDGF (heparin binding growth factor)
- ASPSCR1 (ASPSCR1 tether for SLC2A4, UBX domain containing)
- RPS9 (ribosomal protein S9)
- RPS26 (ribosomal protein S26)
- SSR4 (signal sequence receptor subunit 4)
- GADD45GIP1 (GADD45G interacting protein 1)
- NME1 (NME/NM23 nucleoside diphosphate kinase 1)
- RPS17 (ribosomal protein S17)
- UQCRH (ubiquinol-cytochrome c reductase hinge protein)
- MCM4 (minichromosome maintenance complex component 4)
- UBC (ubiquitin C)
- PSMB6 (proteasome 20S subunit beta 6)
- COX5B (cytochrome c oxidase subunit 5B)
- SNRPC (small nuclear ribonucleoprotein polypeptide C)
- TOMM5 (translocase of outer mitochondrial membrane 5)
- ELOB (elongin B)
- TMEM205 (transmembrane protein 205)

Decreased expression (18):
PPM1G UBAP2 RNPS1 ALDH9A1 LRRC37B NFKBIA KPNB1 ARMC8 MAGED1 ACO2 GOLGA4 BRD3 UBAC1 SOCS1 SPARC TRIM32 EPB41L3 MARCKSL1

Set: BF-59-OR93_0.01uM
Dose=0.01uM, Liothyronine, Thyroid hormone receptor alpha agonist;Hormone replacement agent targeting THRA, THRB (Novartis, 5920)
Link: https://pubchem.ncbi.nlm.nih.gov/compound/5920
